Ethoprop
Homo sapiens, Enrichr library LINCS L1000 Chem Pert Consensus Sigs

Set type: genes differentially expressed after treatment with a drug or compound
Resource: https://maayanlab.cloud/sigcom-lincs/#/Download

Up-regulated or higher (248):
ACTA1, ACTC1, ADAM28, ALCAM, ANXA10, ANXA6, AOC1, AP1S2, APH1A, APOA1, APOA2, APOBEC3G, AQP3, ARHGAP6, ATF3, ATP2A3, ATP5F1D, BAG1, BCAS1, BEX3, BNC2, CA2, CADM1, CALML3, CALML5,
CBX6, CD1E, CD302, CDC25B, CH25H, CHAC1, CHP1, CHST2, CKAP4, CLEC7A, CLTB, CNBP, COL16A1, COL1A2, COL4A6, COL6A1, COPS7A, CPE, CPVL, CREB3L1, CRK, CTBP1, CTSE, CX3CR1, CXCL3,
CYCS, CYP2C18, DAPK1, DDX60, DEFB4A, DHRS2, DLK1, DPYD, DUOX2, ECI2, EEF1A2, EGR2, EGR3, EIF5A, EMP2, ENOPH1, EPS8L1, ERAP1, ERAP2, FA2H, FABP7, FAR2, FBXL12, FGL2, FLG,
FOXF2, FZD10, GAMT, GAS2, GATM, GBP1, GDF15, GJA1, GMPR, GPC3, GPM6A, GPM6B, GREB1, GSTM3, HACD3, HERC5, HERC6, HEY1, HIGD1A, HMG20B, HNRNPD, HNRNPH1, HNRNPH3, HOXB6, HOXB7,
HPGD, HSD17B2, HSPA8, IDH2, IFI35, IFI44, IFI44L, IFI6, IFIT1, IFRD2, IL1R1, IRF1, ISG15, ITGB7, ITM2A, ITM2C, KIF5B, KIT, KLF4, KRT2, KYNU, L1CAM, LCP1, LRRC17, LTBP1,
LYZ, MAP2K6, MAP3K5, MATN2, MB, MECOM, MMP12, MOXD1, MSX1, MUC5AC, MX1, MYBPC1, MYL1, MYLK, MYRF, NEBL, NEFH, NID1, NLGN4X, NOP16, NPTX2, NRCAM, NUDT4, OLFM1, OLFML3,
OSBPL3, PAK1IP1, PAN2, PBK, PBX3, PCDH9, PCP4, PCSK1N, PDGFRA, PDZD8, PDZRN3, PEBP1, PECR, PEG3, PFKP, PIR, PKIA, PLAC8, PLBD1, PLEKHA5, PLLP, PLP1, PODXL, POLR2I, PPM1H,
PPP2R1B, PPT2, PRKCQ, PSCA, PTCH1, PTN, PTPRN2, PTPRZ1, QPRT, RCAN2, REEP1, RHOBTB3, RIMS3, RMND5A, RNASET2, RNF167, RRS1, S100P, SCG5, SCML1, SCNN1A, SCO2, SCUBE2, SELENOP, SEMA3B,
SERPINA1, SEZ6L2, SH3TC1, SHOX2, SIM2, SLC14A1, SLC2A10, SLN, SORD, SPINK1, SPINK5, SPON2, SPRY2, SRM, STC1, SULT1C2, SUPV3L1, TARP, TCEAL9, TCF21, TFDP2, TFF1, TFF2, TGFBI, TIAM1,
TM9SF3, TMEM158, TMEM176A, TMEM176B, TMPO, TMPRSS4, TNFRSF21, TNNC1, TNNT1, TSLIG3A, TSPAN8, TUBB2A, TUBB2B, TUBB3, TYRP1, UCP2, WFDC1, WLS, WNT5A, YWHAE, ZEB1, ZIC1, ZNF106

Down-regulated or lower (247):
ADAM9, ADAMTS1, ADARB1, ADH1B, ADIPOQ, ADIRF, AGTR1, AIM2, AKR1A1, ALDH1A3, AOC3, APOD, AQP1, ARHGAP29, ARMCX6, ARPC5, ASPN, AZU1, B4GALT5, BPIFA1, C3, CALR, CANT1, CAPN2, CCL18,
CCL19, CCL21, CCN2, CDH2, CDK14, CDK8, CEACAM6, CEP170, CES2, CFD, CHIC2, CIAO3, CITED2, CKS1B, CLDN4, CLU, CNN3, COL10A1, COL11A1, COMP, CPB1, CRABP2, CRYBG1, CTSC, CX3CL1,
CXCL1, CXCL6, CYP1A1, CYP1B1, DCK, DCLK1, DDIT4, DDRGK1, DEPP1, DHCR24, DHCR7, DNAJB4, DNM1L, DSG2, DSP, EFEMP1, EFNA1, EIF4G1, ELANE, ELF5, ELL2, EPCAM, FABP4, FAP, FBN2,
FEZ1, FGD6, FNDC3B, FUCA1, GALNT14, GLA, GLRX, GLS, GNA11, GRAMD2B, GSAP, HMGB1, HMGCS1, HS3ST2, HSD17B7, IARS2, IDS, IKBKE, IKZF1, IL17RB, IL1A, IL6, INHBA, IPO13, IRS2,
ISYNA1, ITGBL1, JAG1, JMJD1C, KCTD12, KIF14, KLHL24, KLK5, KRIT1, KRT14, KRT15, KRT17, KRT18, KRT19, KRT23, KRT5, KRT7, LAIR1, LDOC1, LGALS3, LIPG, LMO3, LSM5, LTBP2, LTF,
LYVE1, MAGED1, MALL, MAMLD1, MARCO, MAVS, MCOLN1, MET, MFAP5, MGP, MGST3, MKNK1, MMP9, MS4A1, MS4A3, MT1E, MT1F, MT1G, MT1H, MT1HL1, MT1M, MT1X, MT2A, MYB, MYO1B,
MYO6, NBEA, NCF2, NCF4, NEK7, NFIB, NIT2, NNMT, NOTCH2NLA, NOX4, NPC2, NT5E, OLFM4, OSBPL10, OSMR, PCK1, PCNA, PDGFC, PIP, PKP2, PLAAT3, PLIN1, PLSCR3, PLSCR4, PMP22,
PRG2, PSMB3, PTHLH, RAI14, RARRES1, RGS13, RHOB, RIN2, RIPOR2, RP2, RSF1, RTN3, S100A8, S100A9, SAMD4A, SAP30, SCD, SCGB1D2, SCGB2A2, SDC4, SEC23B, SERPINA3, SERPINE2, SERPING1, SIGLEC1,
SIRPA, SLC12A2, SLC31A2, SLC75A1, SMAD7, SMURF2, SNRPB, SNX5, SOAT1, SORBS2, SOS2, SOX9, SPAG9, ST6GALNAC5, STK39, STX3, SULF1, SYBU, TAGLN, TCF4, TGFBR2, TGIF1, TGM2, THBS2, TIMP1,
TIMP3, TKTL1, TLK2, TMEM135, TMEM230, TNFSF10, TRIM13, TRIM38, TRIM44, TTF2, TUBB6, USP10, VEGFA, VGLL4, VPREB3, VPS16, VTCN1, WSB1, ZBED2, ZMIZ2, ZNF107, ZNF22
